Organism: Homo sapiens
Source: Enrichr library Old CMAP
Set type: genes differentially expressed after treatment with a drug or compound
Resource: http://www.broadinstitute.org/cmap/

Up-regulated or higher (100):
SYNE3 GADD45GIP1 MT1E ST6GAL1 CFAP410 HERPUD1 HGF HBEGF PCK1 PNMA8A MYO7A PTPRJ STAC MMP3 TPSAB1 KCTD13 DDIT3 SYT5 TRMT1 DNAJB9 LY86 MT2A SLPI CCDC71 RFTN1
LOC729799 PPP1R2C PLCL2 RNASE4 TONSL SPACA9 RANBP3 POU3F1 CGA APOBEC2 PALM DCAF1 HES2 NF1 ITGB8 BORCS6 AQP4 NRG1 TTC38 MT1X RPS3A SH2D3A SFI1 HTR1F NAA80
LAMB4 NR4A3 ZNF165 TIMP3 MT1HL1 NDUFAF5 INHBE LRRC23 KHDRBS3 PTPRH OASL MT1F PDK1 PTPRCAP AP3B2 PCSK6 DNAJC4 MT1H IL2 ROBO3 MADCAM1 APOM DDIT4 RIMS3 HOXA10
ATRNL1 ATF3 CACTIN KATNB1 TBL2 APC FUT6 GAD1 ISG20 EFR3B ZNF112 NOTCH3 DMRT1 GNPTAB SOCS7 PTPN11 CST1 HDAC7 TRABD C1orf54 TMEM212 KRT13 IRS2 NCLN NR4A2

Down-regulated or lower (100):
ABCA3, ADAM9, ADGRA3, ADGRE5, ADGRG6, ATP1A1, CCDC47, CDC50A, CDH1, CDH3, CELSR2, CEMIP2, CERS6, CHRM3, CHST11, CLN6, CLSTN1, COCH, COL18A1, COL4A5, DAG1, DSG2, EOGT, EPHA4, EPHX1,
ERMP1, ESYT1, FAT1, FKBP9, FZD4, GAA, GALNT14, GALNT6, GALNT7, GANAB, GJA1, GLG1, GNS, GUSBP3, HACD2, IGF2R, IGSF3, IL17RA, ITGAV, LAMC1, LBR, LGR4, LMBRD1, LOC100288413, LRP5,
LTBP1, LZTR1, MAGT1, MAN2A1, MANBA, MBTPS2, MEGF9, NCSTN, NOTCH1, NOTCH2, OLFML3, PCYOX1, PDIA3, PLOD2, PMP22, PODXL, PRRG1, PTDSS2, PTPRG, PTPRK, PTPRU, PXDN, RHBDF2, ROBO1, SERINC1,
SERINC5, SEZ6L2, SLC12A2, SLC17A5, SLC20A2, SLC22A5, SLC27A2, SLC36A1, SLC6A14, SLC9A2, SLC9A6, SORL1, SPINT1, TM9SF2, TM9SF3, TMEM131, TMEM131L, TMEM164, TMEM33, TNKS2, TRMU, TSPAN15, UGGT1, VANGL1, ZMPSTE24

Set: verteporfin-3556
